Hmc3 Ketamine 2R6R-Hnk 2S6S-Hnk GSE134782 3
Homo sapiens, Enrichr library RNAseq Automatic GEO Signatures Human

Study: GSE134782
Set type: genes differentially expressed between conditions of a GEO RNA-seq study

Up-regulated or higher (250):
ABCA2, ACSF2, ACSS2, ACTB, ACTG1, ACTN4, ACTR1B, ADCY6, ADGRA2, AGRN, AIF1L, AIP, AKR1A1, ALDOA, APH1A, ARFGAP1, ARHGEF17, ASNS, B4GALNT4, BCAM, BOK, BTBD2, C1orf198, CCHCR1, CCN1,
CDHR1, CDK18, CDKN1A, CELSR1, CHPF, CLIP2, CNN2, COL4A2, COL5A1, COL6A1, COL6A2, COL8A1, COPG1, CPNE1, CPSF1, CRAT, CSNK1D, CUEDC2, CUL7, CYB5R3, DAP, DCHS1, DHCR7, E2F1, EEF1A2,
EEF1G, EEF2, EFEMP2, EGR1, EIF3F, ENO2, ERCC2, ERGIC3, FADS2, FAM234A, FANCG, FASN, FBLN1, FDFT1, FDPS, FDXR, FER1L4, FKBP8, FLNA, FLOT1, FLOT2, GAA, GALK1, GANAB, GAPDH,
GCN1, GNAS, GOLGA2, GOLGA3, GRINA, GRN, GSTP1, H1-10, HDAC5, HELZ2, HLA-B, HLA-C, HLA-E, HMG20B, HSPG2, ICAM5, IDH2, IFITM3, IGFBP7, INPPL1, INSIG1, ITGB4, ITM2C, ITPR3, KDELR3,
KIRREL3, KLC4, KRT17, LAMB2, LBH, LGALS3BP, LLGL1, LOC102724560, LONP1, LOXL2, LRP1, LRP10, LRP5, LTBP4, LY6E, MAGED1, MAGED2, MAGED4B, MAP2K2, MARK4, MDGA1, MFGE8, MIB2, MKNK2, MLLT6,
MOGS, MPI, MRC2, MT-CO1, MTA1, MVD, MXD4, MYBL2, MYL9, MYO1C, NECTIN2, NHSL3, NID1, NIPSNAP1, NISCH, NNMT, NOP53, NOTCH3, NUCB1, OBSL1, P3H4, P4HB, PACS2, PALM, PCBP2,
PCK2, PCSK9, PDXK, PEX6, PFKL, PHF1, PHGDH, PIEZO1, PKN1, PLCG1, PLD3, PLXNA1, PLXNB2, POFUT2, PPDPF, PPME1, PRDX5, PRRC2A, PSAP, PTK7, PTOV1, PTPRF, PTPRS, PYCR1, QARS,
RABL6, RBCK1, RCN3, RECQL4, RFNG, RNPEPL1, RPL10, RPL13A, RPL15, RPL18, RPL18A, RPL28, RPL29, RPL7A, RPL8, RPLP0, RPLP1, RPS10, RPS11, RPS16, RPS19, RPS2, RPS2P5, RPS5, RUSF1,
SBF1, SBNO2, SCAMP4, SCD, SCYL1, SEMA5A, SERF2, SEZ6L2, SGSM2, SGSM3, SHMT2, SKIC2, SLC12A4, SLC25A1, SLC25A6, SLC35B2, SLC37A4, SLC44A2, SPARC, SPEG, SREBF2, SRRM2, STAT2, STK11, SUN2,
SURF4, TAGLN, TAPBP, TBC1D16, TBC1D9B, TENM2, TGFB1I1, THOC6, TK1, TKT, TM9SF4, TMED9, TMEM214, TMEM259, TP53I11, TPI1, TRAF7, TSPO, UBXN6, VAT1, WBP2, YIF1A, YIPF2, ZER1, ZNF395

Down-regulated or lower (250):
RHOB STRAP RPL5 PEG10 RTN4 HMGB1 PRRC2C PSMA4 GREM1 TRIP12 SOD1 EZR STAG2 CSNK1A1 DKK1 FXR1 AHNAK PALM2AKAP2 NPM1 TXNRD1 EIF2S1 TM9SF3 EID1 STT3B PAPOLA
TARDBP DDX3X SSR3 ADAM9 KPNA2 RPL6 HSPA4 CAPZA1 GNAI3 KPNB1 XRCC5 TCP1 PSMC1 DHX15 IQGAP1 PSMD14 CAPN2 MYO1B CCND1 KIF11 KPNA4 GLO1 RRM1 ALCAM BZW1
USP9X DEK DHX9 TNC HIF1A HNRNPK PTGES3 BICC1 MAP1B TOP1 CANX DDX1 ANXA2 PRKAR1A CALM1 TNPO1 HNRNPA1 RAP1B ACSL4 ATP5PB CTNNAL1 HNRNPA2B1 NAA15 CCT2 PIK3C2A
EIF4G2 ODC1 SH2D4A CDC42EP3 CSE1L HSP90AB1 MEST HNRNPH1 NACA NAA50 KIF5B PRDX1 FAR1 RPS7 CSDE1 KIF3B PSMD1 ACTR2 EIF2S2 CEP55 CDV3 TARS1 EIF3E STAG1 MATR3
MET SFPQ CAND1 TES PPP2CA HECTD1 PLCB4 NCKAP1 H2AZ1 RANBP2 MAPRE1 TPM3 SERBP1 CUL4B NUCLEOLIN ARL6IP1 MTPN SRSF1 ACTR3 FLNC YWHAQ CAP1 ZFHX4 CHORDC1 RPL11
LDHB EIF3A CORO1C SYNCRIP ZC3H15 SRP9 DDX6 NCAPG PRKDC THBS1 SMURF2 YWHAZ GDI2 HSP90AA1 DCBLD2 HNRNPA3 HSPA5 SERPINE1 FRMD6 PRPS1 C11orf58 NCBP1 DDX18 HSP90B1 CAPRIN1
ITGB1 HSPA9 PWP1 SEPTIN11 TRA2B TAOK1 HNRNPU OLA1 ZMPSTE24 DNAJC9 H3-3B LBR EIF5 KRT80 CCT6A UBE2N CDC5L SMG1 SMC4 CDK6 PLOD2 TMEM123 HSPH1 NIN MKI67
LDHA CLIC4 PPP1CB VPS35 EXOC5 ZFR HSPD1 EIF1AX MYO10 G3BP1 GNG12 RPS6 UTP20 SMS RPS27A KTN1 RIF1 CCT5 NETO2 PTPN11 CAV1 RPL7 KRT7 PLS3 EEF1A1
YWHAB VDAC3 TMOD3 UAP1 SF3B1 CPA4 PCM1 MYOF SLC38A2 SACS ERBIN METAP2 NRK TFRC DNAJA1 USP1 TWF1 TOP2A ETF1 SUB1 ZBTB38 FGF5 HNRNPM BCLAF1 DLC1
DDX21 CDC42 SMC2 HNRNPR ANXA1 ATAD2 TXN PSMC2 XPO1 ANLN PAICS RPS24 HSPA8 SET GMFB PSMC6 DDX46 IPO7 ADAMTS1 RAN CLTC CCT8 SUPT16H CALM2 SRSF3
